Organism: Homo sapiens
Source: Harmonizome dataset Tahoe Therapeutics Tahoe 100M Perturbation Atlas
Set type: drug perturbation
Association: gene-drug perturbation associations by differential expression of gene following drug perturbation
Measurement: gene expression by RNA-seq

Increased expression (100):
- IGFBP3 (insulin like growth factor binding protein 3)
- EGFR (epidermal growth factor receptor)
- TRIO (trio Rho guanine nucleotide exchange factor)
- FAM13A (family with sequence similarity 13 member A)
- ANXA5 (annexin A5)
- CALD1 (caldesmon 1)
- TGFBI (transforming growth factor beta induced)
- MACF1 (microtubule actin crosslinking factor 1)
- HSP90AA1 (heat shock protein 90 alpha family class A member 1)
- VEGFA (vascular endothelial growth factor A)
- SERPINE1 (serpin family E member 1)
- ITGB1 (integrin subunit beta 1)
- MYH9 (myosin heavy chain 9)
- P4HB (prolyl 4-hydroxylase subunit beta)
- HSP90B1 (heat shock protein 90 beta family member 1)
- ITGA2 (integrin subunit alpha 2)
- HYCC1 (hyccin PI4KA lipid kinase complex subunit 1)
- ITGAV (integrin subunit alpha V)
- AGAP1 (ArfGAP with GTPase domain, ankyrin repeat and PH domain 1)
- PRELID2 (PRELI domain containing 2)
- DCBLD2 (discoidin, CUB and LCCL domain containing 2)
- CALR (calreticulin)
- FTH1 (ferritin heavy chain 1)
- JMJD1C (jumonji domain containing 1C)
- CCDC14 (coiled-coil domain containing 14)
- WSB1 (WD repeat and SOCS box containing 1)
- BPTF (bromodomain PHD finger transcription factor)
- SPTBN1 (spectrin beta, non-erythrocytic 1)
- B2M (beta-2-microglobulin)
- PTPN12 (protein tyrosine phosphatase non-receptor type 12)
- AFF4 (ALF transcription elongation factor 4)
- AKAP9 (A-kinase anchoring protein 9)
- PPFIBP1 (PPFIB scaffold protein 1)
- VMP1 (vacuole membrane protein 1)
- MYO10 (myosin X)
- SAMD4A (sterile alpha motif domain containing 4A)
- GOLGA4 (golgin A4)
- SMURF1 (SMAD specific E3 ubiquitin protein ligase 1)
- ZNF292 (zinc finger protein 292)
- ZNF395 (zinc finger protein 395)
- LIMS1 (LIM zinc finger domain containing 1)
- FNDC3A (fibronectin type III domain containing 3A)
- FMNL2 (formin like 2)
- RAI14 (retinoic acid induced 14)
- KCNMA1 (potassium calcium-activated channel subfamily M alpha 1)
- GBE1 (1,4-alpha-glucan branching enzyme 1)
- STC2 (stanniocalcin 2)
- PGK1 (phosphoglycerate kinase 1)
- ZBTB20 (zinc finger and BTB domain containing 20)
- YTHDC1 (YTH N6-methyladenosine RNA binding protein C1)
- ATP13A3 (ATPase 13A3)
- HDAC9 (histone deacetylase 9)
- CNOT8 (CCR4-NOT transcription complex subunit 8)
- KDM2A (lysine demethylase 2A)
- ERBIN (erbb2 interacting protein)
- TNIP1 (TNFAIP3 interacting protein 1)
- RAD50 (RAD50 double strand break repair protein)
- RAB2A (RAB2A, member RAS oncogene family)
- COL5A1 (collagen type V alpha 1 chain)
- PLOD2 (procollagen-lysine,2-oxoglutarate 5-dioxygenase 2)
- LOXL2 (lysyl oxidase like 2)
- HSPH1 (heat shock protein family H (Hsp110) member 1)
- TANC2 (tetratricopeptide repeat, ankyrin repeat and coiled-coil containing 2)
- ANKRD28 (ankyrin repeat domain 28)
- PTPN14 (protein tyrosine phosphatase non-receptor type 14)
- PDIA6 (protein disulfide isomerase family A member 6)
- HIP1 (huntingtin interacting protein 1)
- IGF2BP2 (insulin like growth factor 2 mRNA binding protein 2)
- RPL37A (ribosomal protein L37a)
- CYLD (CYLD lysine 63 deubiquitinase)
- HIBADH (3-hydroxyisobutyrate dehydrogenase)
- RNF145 (ring finger protein 145)
- GLG1 (golgi glycoprotein 1)
- TPM4 (tropomyosin 4)
- BACE2 (beta-secretase 2)
- FNDC3B (fibronectin type III domain containing 3B)
- DLGAP4 (DLG associated protein 4)
- ABLIM3 (actin binding LIM protein family member 3)
- HSP90AB1 (heat shock protein 90 alpha family class B member 1)
- UTRN (utrophin)
- FRMD6 (FERM domain containing 6)
- C5orf15 (chromosome 5 open reading frame 15)
- BMPR2 (bone morphogenetic protein receptor type 2)
- SREK1 (splicing regulatory glutamic acid and lysine rich protein 1)
- MEF2A (myocyte enhancer factor 2A)
- HIVEP2 (HIVEP zinc finger 2)
- RBM25 (RNA binding motif protein 25)
- LRCH1 (leucine rich repeats and calponin homology domain containing 1)
- MYL6 (myosin light chain 6)
- IL6 (interleukin 6)
- DSCAM (DS cell adhesion molecule)
- FLOT1 (flotillin 1)
- SMC5 (structural maintenance of chromosomes 5)
- AKAP12 (A-kinase anchoring protein 12)
- ACTN4 (actinin alpha 4)
- BCAR3 (BCAR3 adaptor protein, NSP family member)
- SLC2A1 (solute carrier family 2 member 1)
- CD59 (CD59 molecule (CD59 blood group))
- TAX1BP1 (Tax1 binding protein 1)
- RBPJ (recombination signal binding protein for immunoglobulin kappa J region)

Decreased expression (100):
- GAPDH (glyceraldehyde-3-phosphate dehydrogenase)
- TMSB10 (thymosin beta 10)
- HSPA5 (heat shock protein family A (Hsp70) member 5)
- PTMA (prothymosin alpha)
- COL6A1 (collagen type VI alpha 1 chain)
- COL1A1 (collagen type I alpha 1 chain)
- SPARC (secreted protein acidic and cysteine rich)
- SDC4 (syndecan 4)
- PSD3 (pleckstrin and Sec7 domain containing 3)
- LOC112694756 (uncharaterized LOC112694756)
- COL1A2 (collagen type I alpha 2 chain)
- CCNI (cyclin I)
- HMGA2 (high mobility group AT-hook 2)
- LOX (lysyl oxidase)
- GNAS (GNAS complex locus)
- NUCKS1 (nuclear casein kinase and cyclin dependent kinase substrate 1)
- TIMP3 (TIMP metallopeptidase inhibitor 3)
- SOD2 (superoxide dismutase 2)
- PDE4D (phosphodiesterase 4D)
- SCD (stearoyl-CoA desaturase)
- MT1X (metallothionein 1X)
- RIGI (RNA sensor RIG-I)
- FTL (ferritin light chain)
- HLA-A (major histocompatibility complex, class I, A)
- ELL2 (elongation factor for RNA polymerase II 2)
- ABL2 (ABL proto-oncogene 2, non-receptor tyrosine kinase)
- CD109 (CD109 molecule)
- TNNC1 (troponin C1, slow skeletal and cardiac type)
- H3-3B (H3.3 histone B)
- CANX (calnexin)
- SEPTIN7 (septin 7)
- AHNAK (AHNAK nucleoprotein)
- GNAI2 (G protein subunit alpha i2)
- S100A6 (S100 calcium binding protein A6)
- RRBP1 (ribosome binding protein 1)
- FUS (FUS DNA/RNA binding protein)
- RPL34 (ribosomal protein L34)
- NALF1 (NALCN channel auxiliary factor 1)
- F3 (coagulation factor III, tissue factor)
- BASP1 (brain abundant membrane attached signal protein 1)
- IFRD1 (interferon related developmental regulator 1)
- UBC (ubiquitin C)
- YWHAZ (tyrosine 3-monooxygenase/tryptophan 5-monooxygenase activation protein zeta)
- HMGB1 (high mobility group box 1)
- HLA-C (major histocompatibility complex, class I, C)
- FYN (FYN proto-oncogene, Src family tyrosine kinase)
- CST3 (cystatin C)
- ARF1 (ARF GTPase 1)
- TPX2 (TPX2 microtubule nucleation factor)
- RSAD2 (radical S-adenosyl methionine domain containing 2)
- MT2A (metallothionein 2A)
- EFNA5 (ephrin A5)
- KDM5B (lysine demethylase 5B)
- HM13 (histocompatibility minor 13)
- NIPBL (NIPBL cohesin loading factor)
- MAP4K4 (mitogen-activated protein kinase kinase kinase kinase 4)
- PKM (pyruvate kinase M1/2)
- NUMB (NUMB endocytic adaptor protein)
- EGR1 (early growth response 1)
- LRRFIP2 (LRR binding FLII interacting protein 2)
- UBE2D2 (ubiquitin conjugating enzyme E2 D2)
- TAGLN2 (transgelin 2)
- RPN2 (ribophorin II)
- SLC16A1 (solute carrier family 16 member 1)
- PABPC1 (poly(A) binding protein cytoplasmic 1)
- RPL28 (ribosomal protein L28)
- DLG1 (discs large MAGUK scaffold protein 1)
- PTBP2 (polypyrimidine tract binding protein 2)
- LGALS1 (galectin 1)
- CD55 (CD55 molecule (Cromer blood group))
- RPS14 (ribosomal protein S14)
- HMGB2 (high mobility group box 2)
- LMAN1 (lectin, mannose binding 1)
- SQSTM1 (sequestosome 1)
- SLC38A1 (solute carrier family 38 member 1)
- CBX3 (chromobox 3)
- CENPF (centromere protein F)
- STC1 (stanniocalcin 1)
- PHF20 (PHD finger protein 20)
- GUK1 (guanylate kinase 1)
- DNAJC1 (DnaJ heat shock protein family (Hsp40) member C1)
- TXNIP (thioredoxin interacting protein)
- ARL6IP1 (ARL6 interacting reticulophagy regulator 1)
- SEC31A (SEC31 homolog A, COPII component)
- TFPI2 (tissue factor pathway inhibitor 2)
- RERE (arginine-glutamic acid dipeptide repeats)
- IRF2BP2 (interferon regulatory factor 2 binding protein 2)
- HNRNPA2B1 (heterogeneous nuclear ribonucleoprotein A2/B1)
- SLC2A3 (solute carrier family 2 member 3)
- RPLP1 (ribosomal protein lateral stalk subunit P1)
- TMEM167A (transmembrane protein 167A)
- TUBB (tubulin beta class I)
- KIF20B (kinesin family member 20B)
- RND3 (Rho family GTPase 3)
- AP3B1 (adaptor related protein complex 3 subunit beta 1)
- MARCKS (myristoylated alanine rich protein kinase C substrate)
- ZNFX1 (zinc finger NFX1-type containing 1)
- ANKHD1 (ankyrin repeat and KH domain containing 1)
- DIAPH3 (diaphanous related formin 3)
- BAZ1B (bromodomain adjacent to zinc finger domain 1B)

Gene list: Relugolix_SW 1088
Relugolix perturbation in SW 1088 cell line (Tahoe Therapeutics)
